# Secobarbital-70 mg/kg in Water-Rat-Liver-1d

Organism: Rattus norvegicus
Source: Enrichr library DrugMatrix
Set type: genes differentially expressed in rat or human cells and tissues after a compound
Resource: https://ntp.niehs.nih.gov/drugmatrix/

Up-regulated or higher (313):
Vdac3, Nupr1, Nfe2l2, Stmp1, RT1-Da, Popdc2, Herpud1, Hibch, Hspe1, Id2, Snx2, Smpd1, Lipc, Hp, Oaf, Copb2, Ugp2, Fmo5, Lactb2, Tmt1a, Fahd1, Tmem256, Atp5mc3, Orm1, Abcc2,
Serpina10, Rida, Rpl35a, Chpt1, Hnrnpm, Pts, Cyp3a23-3a1, Cmbl, Rbp1, Selenoh, Psmb4, Prdx2, Cfi, Sars1, Smad5, Naxd, Ephx1, Rps7-ps20, Scn4a, Fabp7, Mrps28, Bcl7c, Nlgn2, Gdf15, Nme1,
Atp5po, Adora1, Ifrd1, C1s, Hprt1, Ankrd46, Msmo1, Krcc1, Jade1, Glul, Pdcd2, Smpdl3a, Hmga2, Emc6, C4bpb, Comt, Papss2, Btf3l4, Ccs, Hsd17b2, Isca2, Ndufb11, Hdip1, Slc22a1, Atp5f1c,
Atp5f1a, RGD1561181, Cyp1a2, Hnrnpk, Asxl1, Rdh16, Amacr, Glyatl2, Itih4, Cyp2c6, Hsbp1, Rmdn1, Spp2, Sert1, Uqcrc2, Bri3, Commd5, Brk1, Inmt, Perp, Gch1, Cox17, Hand1, Bcap31, Rpsa,
Lsm5, Rpl39, Asgr2, Gne, Ciao2a, Lyplal1, Tnfaip1, Cyp2e1, Cisd1, Cdh1, Arf5, Capn15, Cdv3l1, Tcp1, Gcgr, Ndufa3, Tpsb2, Gstm1, Gsta3, Tspan12, Npc2, Rpl32, Aox1, Timm10, Kmo, Uqcrh,
Mmp14, Alb, Cyp4f6, Tmem14c, Acsl4, C3, Tceal9, Fth1, Mrps23, Atp5mf, Akr7a3, Map2k5, Ran, Eif3h, Cyp2c11, Hipk2, Epcam, Ang, Mag, Pcca, Pop5, Akr1c14, Ece1, Pxmp2, Adra2b,
LOC366772, Rpl29, Tacr1, Tmem150a, Cox5a, Rps19, Tnf, Pklr, Slc22a18, Ces1c, Cd74, Phpt1, Nqo1, Golm1, Ywhae, RGD1309362, Pbld1, Mrpl18, Apoa1, Cmc1, Ccdc167, Cox7b, Banf1, Med4, Rps10,
Eif2s1, Etfb, Anapc2, Sdf4, Manf, Txndc12, Calm2, Tomm20, Erlin1, Gk, Glod5, Irf9, Tars1, Babam2, Aadac, Inhbe, Akr1d1, Rpl10, Mrpl30, Pnp, Dstn, Tbca, Papss1, Rps8, Eef1b2,
Rps11, Nlrp6, RGD1564906, Kmt2b, Fgb, Reep6, Sdhd, Oas1k, Usp18, Rpl23, Hmgb1, Lgals8, Chdh, Cnn3, Rbm8a, Furin, Apoc1, Rps15, Nop10, Tmem208, Ndufs6, Washc3, Selenow, Lcat, Cldn3,
Psma2, Decr1, Rps3a, Dapk1, Acat1, Crb3, Plaat3, Mat2b, Cert1, Fbxw5, Eps8l2, Rae1, Ndfip1, RGD1565157, Mtx2, Sorbs1, Rab11a, Mrpl41, Wdr11, Emc3, Eif2s2, Zfyve21, Mst1, Serpina7, Ppm1f,
Ptcd3, Bud31, Rab5if, Prph, Dhrs1, Rps6, Bola1, Nptxr, Psme1, Txn1, Rps5, Pon2, Fgf9, Mpst, Gstt3, Amfr, Clta, Cdip1, Cyp7a1, C5h1orf50, Smim26, Gnpnat1, Ndufb7, F5, Hsd17b10,
Pld2, Dnajb9, Clec4a3, Gclm, Grid2, Ppp4r3a, Mrps35, Pdcd6, Cct2, Gtf2h5, Eci3, Cept1, As3mt, Commd6, Ibsp, Hao2, Glrx3, Retsat, Arf4, Rps17, Retreg1, Adh4, Klc4, Aldh3a2, Ndufa5,
Ak2, Slc38a3, Gsta2, Faap24, Churc1, Ppcs, Foxa3, UGT1A6, Acadm, Shmt2, Hadhb, Fetub

Down-regulated or lower (287):
Abcb11, Abcc6, Abhd8, Abi1, Acaa1b, Acaa2, Acad8, Acadl, Acadvl, Acly, Acox1, Acox2, Acsl1, Acsl3, Acta2, Acy1, Adipor2, Adora3, Adtrp, Ahcy, Akr1a1, Alad, Ammecr1l, Anapc5, Apcs,
Apeh, Apoa2, Apoa5, Arhgef19, Asic3, Tat, Atp1b1, Atp6ap2, Avpr1a, Azgp1, Bckdhb, Bkgd, Bmal1, Bsg, C13h1orf115, C5h1orf210, Ca3, Canx, Carhsp1, Cavin3, Ccdc47, Ccl6, Cd14, Cdc42, Cdc50a,
Cdh17, Cdo1, Ceacam9, CES5, Chka, Cib1, Cideb, Clk4, Clpx, Cmtr1, Cnot10, Coa5, Cops4, Cops9, Cp, Cpb2, Cpn1, Creg1, Cth, Ctsc, Ctsf, Cxxc5, Cycs, Cyp2a2, Cyp2c22,
Cyp2f4, Cyp3a18, Dcxr, Ddc, Ddx42, Degs1, Dgat2, Dhtkd1, Dmgdh, Dohh, Dpyd, Dpys, Dusp11, Ebp, Echs1, Egfr, Ei24, Emc10, Enpep, Ephx2, Esd, Ethe1, F10, Fads1, Fasn,
Fbp1, Fbxo9, Fcna, Fmo1, Ftcd, G0s2, G3bp2, G6pc1, Gamt, Gbe1, Gc, Gck, Gckr, Gda, Gnmt, Grhpr, Grpel1, H1f0, Hacl1, Hadh, Hal, Hmgn1, Hrg, HSD3B, Hsd3b7,
Hspa8, Inpp5b, Insig2, Itih3, Jagn1, Katnbl1, Kcna2, Kynu, Lage3, Lamp1, Lamp2, Ldha, Ldhal1, Lhpp, Lias, Litaf, Lman1, LOC120101643, LOC685548, Lypla2, Macrod1, Mal2, Maob, Marchf6, Mat1a,
Mbl1, Mdfic, Mfn2, Mgst1, Mogs, Mpc1, Mpnd, Mrpl10, Mrpl16, Mrpl9, Mrps24, Msrb1, Mtarc1, Ndufb10, Ndufb5, Ndufb8, Nipsnap1, Nit1, Nrbp2, Nudt4, Osbpl9, Osgin1, Otc, P4hb, Pabir1,
Pccb, Pck1, Pdia3, Pdia4, Pdia5, Pecr, Pemt, Pex5, Pfkfb1, Pgam1, Pgap6, Phb2, Pigr, Pitpnb, Pkdcc, Plg, Plpp3, Pmvk, Pnrc1, Polg2, Pon1, Ppa1, Ppp1r3c, Prdx4, Prodh1,
Prodh2, Psma1, Psmb3, Psmb7, Psmc2, Psme4, Psmg1, Pttg1ip, Rab29, Rarres2, Rdh7, RGD1563521, Rita1, Rnase4, Rnf10, Rnf19a, Rnf5, Rnf8, Rpl12, Rpl6, Rps20, Rrp7a, S100b, Sar1b, Scp2,
Sdhb, Sec22b, Selenop, Sephs2, Serp1, Serpina11, Serpina3c, Serpina3m, Serpina3n, Serpind1, Sigmar1, Slc10a1, Slc16a1, Slc22a7, Slc34a2, Slc37a4, Smim14, Snx24, Sod1, Sod2, Sparc, Srd5a1, Srrm2, St3gal6, Stt3b,
Sult1a1, SULT1C1, Sult1e1, Sumo3, Swi5, Tarbp2, Tfrc, Timm13, Tle5, Tln2, Tmbim6, Tmed7, Tmem176a, Tmem205, Tmem53, Tmem97, Tpt1, Trap1, Tsc22d1, Tsen34, Tsku, Tst, Ttc13, Ttn, Tubb4b,
Txnip, Ubl4a, Ubqln1, Ufsp2, Ugt2b15, Vamp4, Vtn, Wbp1l, Wfdc2, Yipf1, Zfp36l1, Znrf1
